Set: A549 TGX-221 1ΜM 24H
Species: Homo sapiens
Database: Enrichr library Sciplex Drug Perturbation Signatures 2025
Set type: genes differentially expressed after treatment with a drug or compound
Resource: https://jaspar.elixir.no/

Up-regulated or higher (499):
POLE2, SBF2, TNS3, BUD31, WDR20, CUL3, SARS2, WRN, HADHA, HINT1, AAK1, GJD3, MARK2, NUP205, H3-3B, DCAF1, PLPP1, MCM6, RBM4B, ALG8, EZH2, SIN3A, ANKRD28, MAMLD1, USP40,
TESC, SLC12A9, PIR, RPAP2, PPFIA1, KYNU, NF1, SPIDR, SLC10A7, DNM2, HCFC1, PUM1, CLCN3, RPL28, PYGB, ITGB5, VMP1, PLCE1, RAD51B, SEMA4B, RAB6A, RSPO3, COX15, SRGAP1, TENT4A,
HSPH1, CENPP, DNAJB14, POF1B, RPS2, UNKL, SLC30A9, RBM47, PHF12, WDR33, NSD3, LMAN2, GOLGA8B, RAPGEF1, TNFRSF10A, CD226, DNM1L, FLNA, STAT1, GIT1, DOCK1, LYPLA1, NCOA2, PHACTR2, CCDC14,
SIK3, ARF3, SYTL2, LCMT1, UBAP2, PACS1, RPL39, MMS22L, TACR1, CYP4F3, BCAP31, ANKRD11, LIN9, CNOT1, NAA10, LOC112694756, RBL1, AKR1C1, CNKSR3, MELK, TLK1, HIPK2, JPT2, MYL6, R3HDM1,
CACNA2D1, FANCL, TKT, RPL31, PPP3CA, UHRF1, RBBP7, TIAL1, HNF1A, PCBD2, ZSWIM6, METTL2A, VCP, SPNS1, LDLR, FDPS, DHCR24, CEMIP2, ACTR2, SET, GABRB3, DAND5, NCAPD2, THOC2, AP2B1,
DLG1, ANKUB1, RRBP1, RTN3, RALY, NUP107, FBXO34, NEDD4L, KANK1, RAB15, IGF2BP1, BCL2L1, IDH3B, ENO1, MBNL1, ROCK1, PITPNC1, PARD3, KCTD1, IREB2, ZSCAN5A, AP3B1, DIS3L2, KRT18, TPI1,
TMEM43, NAA25, DCP1A, RHOBTB1, SH3PXD2A, KMT2C, USP39, TAOK3, CDK8, SKA2, MYO5C, KPNA2, PAPSS2, DHCR7, MEGF9, TBC1D5, NQO2, TOP2A, SNRPB, MAST2, MACF1, MARCHF7, GPR39, TCF12, CDC25C,
CYP20A1, PILRA, NAA35, MYO10, NRF1, DCTD, FADS2, ZMYND8, UBE2G1, VTI1A, GATA3, KIF4A, EPS15, CTPS1, TMPO, FN1, MSH3, USP1, DNAJC2, TSC22D1, LRIF1, WWC1, SMYD3, CACYBP, CREB1,
TOMM22, RHEB, NEK1, DYNC2H1, COMMD10, LRP8, EXOC4, AGAP1, PTGR1, NCAPH, MIS18BP1, SPRED2, CYP24A1, TMED5, BOP1, PITRM1, GSK3B, COL27A1, BRI3BP, KRT8, PHTF2, MPHOSPH8, CMTM4, ASH1L, AKAP12,
WAC, SMAGP, PAFAH1B1, ARID4B, TGFB1, DBF4, STX1A, CEMIP, KPNA1, MGAT5, CCNJL, CUEDC1, NBEAL1, ANXA1, ATAD5, ABHD12, WDR76, MAP2K5, ALDH3A1, DNAJC22, ZNF43, TUBA1B, NRG2, ARHGAP24, MYBBP1A,
SMC1A, RGS3, DNM1, CHEK1, LETM1, CEP128, UBTD2, WDR41, SLC30A7, RPS27, GPC1, FAF2, KRT19, BRCA1, IGF1R, CTBP2, CKAP5, DDX46, NOLC1, METTL15, ASPM, SMC4, SRSF7, PCF11, PTPRA,
ADCY9, GEN1, PSMB2, MORC4, SMAD3, PSD3, UBE3A, CXCL5, NEDD1, SERPINE1, TTC19, PDSS2, XPO4, RPLP2, ARID2, MED13L, ZRANB3, SMPD4, SETD5, SCFD1, ATP11C, HYCC2, MYO1B, EPN2, ACACA,
PPP2R1A, CALU, SEC24C, TMEM248, AHNAK2, DLG5, ZNF780B, TUBB, MRTFA, CYRIB, TNFRSF1A, FGD4, ANXA11, AFDN, ABTB3, PBX3, ADPGK, SCARB1, KPNB1, NRCAM, GTF2IRD1, PUM3, TNPO1, NR3C1, PBK,
SPSB1, CLTC, BAZ1A, OPA3, CENPA, OGA, HP1BP3, BLM, EEF2K, MYO1E, ATRX, DPP9, POLK, COL5A2, PDZD8, ARHGAP11B, RFX3, MBD4, NOL10, SLC25A15, EDN1, GPC6, RHOA, TMEM230, KHSRP,
MAML3, LSM14A, ZFHX2, UQCC1, KANSL1, DLC1, PRCC, PRKCA, EIF3B, KLF13, ELOF1, UBL4A, GTF3C1, NPRL3, GNPDA1, STOM, EIF4EBP2, P4HB, DNAJC1, NDUFS4, NSD2, KIF11, CASK, YLPM1, CHCHD3,
SLC7A5, EVL, RPS6KB1, WNK1, MCM8, MTPN, FBXW8, ST3GAL2, KNL1, HARS1, RYBP, DHDDS, EMP2, RPL37A, SEC22C, SCFD2, S100A10, ATG7, ANXA4, CMIP, PKM, UBTF, ARHGAP35, PAWR, MPG,
SULF2, CDK5RAP2, EIF3I, VGLL4, MYOF, PRKD2, HMMR, MYBL2, CDKAL1, CALR, ARHGEF12, BICRAL, TNPO3, EIF4B, TRIM37, SUCLG2, ZYG11B, PPP2R5E, TACC1, NSMCE4A, EPB41, BRIP1, DNMT1, CARD8, IL6ST,
DENND5B, SKAP2, CRIM1, CCDC57, SLC44A1, HELLS, YWHAB, RTTN, ACTN4, CHD9, EXOC6B, BRWD1, FEZ2, NUMA1, RTN4, CA12, ERC1, GAPDH, SLC35F5, ZNF148, RREB1, WWOX, PPM1B, SUZ12, AATF,
MGME1, PCED1B, HDAC8, CCP110, MAP3K5, TPM3, RAB31, MRPS18B, CEP192, ANKMY1, FANCI, UBE2N, AURKA, RAB10, ASPH, FLNB, DHX8, SYNGR2, AKR1B10, FBXO16, SPTBN4, RBM15, PPARG, GPHRA, MAP2K1,
ZNF618, HOXB5, MTA3, GCC2, SLC41A2, PRDX3, MBD5, LRP11, WAPL, KIF21A, SAMD4B, ELMO1, KRT7, HSPB1, DEPDC1B, GAS2L3, MRTFB, HSP90AA1, C1RL, GOLGB1, ADAM10, KIF20B, EFTUD2, HJURP

Down-regulated or lower (500):
ABCB7, ABCC3, ABCC4, ACAD10, ACBD3, ACIN1, ACLY, ACTR3, ACYP2, ADAM9, AGR2, AHCYL2, AK1, AKAP10, AKAP13, AKR1C2, ALDH1A1, ALDH2, ANAPC11, ANKRD26, ANKS1A, ANXA2, AOPEP, APP, ARFGEF1,
ARHGAP26, ARHGAP29, ARHGAP42, ARHGEF28, ARIH1, ARL15, ARSD, ASAP1, ASPHD1, ATAD2B, ATF7IP, ATP1B1, ATP2A2, ATP2B1, AVPI1, B4GALT4, BAIAP2L1, BBX, BCAS3, BICD1, BIRC6, BMERB1, BMPR1B, BRAF, BRD4,
BSG, BTBD9, C5, CACNA1D, CALM1, CAMK2D, CAND1, CAPZA2, CAPZB, CAVIN1, CCDC91, CD55, CDC42BPA, CDK13, CEACAM6, CENPB, CERS6, CFAP44, CHD3, CHD4, CHKA, CKAP4, CLEC16A, CLIP2, CLIP4,
CLMN, CLNS1A, CLU, CNOT2, CNTN1, CNTNAP3, CNTNAP3B, COG7, COPA, COPS3, CORO1C, COX7C, CPEB4, CPLANE1, CPSF6, CSGALNACT1, CSTPP1, CTSL, CTTNBP2NL, CUX1, CYB5B, DAG1, DCAF5, DCBLD2, DEAF1,
DHX29, DHX33, DIAPH2, DLGAP3, DLGAP4, DNAJC16, DNAJC5, DOCK5, DSG2, DST, DSTN, ECE1, EEF2, EFNA5, EGLN1, EHBP1, EIF3A, EIF4EBP1, ELF2, ELP3, EML2, EPB41L1, EPB41L5, EPS8, ERBIN,
ERC2, ERRFI1, ETNK1, EVA1C, EXT1, EXT2, FAF1, FAM114A1, FAM168A, FAM177A1, FBL, FBXL17, FBXO42, FCGBP, FGA, FGD6, FGG, FHIT, FILIP1, FMNL2, FNBP4, FOXK2, FRMD3, FTL, FUBP3,
FYCO1, G3BP2, GABPB1, GALNT1, GALNT15, GBE1, GCN1, GCNT3, GDA, GIGYF2, GLE1, GMDS, GNAI3, GOLGA4, GOLIM4, GOLM1, GON4L, GPCPD1, GPRC5A, GPRC5C, GPX2, GRAMD1A, GRIN2D, GSTP1, GTF3C2,
GULP1, HACD3, HDGF, HDLBP, HEATR5A, HGSNAT, HIF1A, HIP1, HLTF, HNRNPC, HNRNPUL1, HOMER1, HOMER2, HSD17B12, HSP90B1, HSPA5, ID1, IFT74, IFT88, IGFBP4, INPP4B, IPO7, IQGAP2, ITCH, ITGB1,
ITM2B, ITM2C, IWS1, JMJD1C, JPT1, KIAA1549, KIAA1671, KIDINS220, KIF1B, KIF3B, KLHDC10, KLHL20, KLHL5, KRT81, KTN1, LAMA5, LAMB1, LAMC1, LARP4B, LCLAT1, LGR4, LIMCH1, LMNA, LPGAT1, LRMDA,
LRP10, LRP6, LRPPRC, LRRC28, LRRFIP2, LUC7L3, MAN1A2, MAP1B, MAP3K2, MAP3K20, MAP3K8, MCU, MEF2D, MEIS3, METAP2, METTL8, MGLL, MICU1, MKI67, MLPH, MLXIP, MRRF, MSI2, MTDH, MTUS1,
MUC5B, MVP, MYO18A, MYO9A, N4BP2L2, NAA15, NCBP3, NCOR1, NCOR2, NFAT5, NFATC3, NFIA, NFIB, NPEPPS, NRAS, NRG1, NRP1, NSMCE2, NT5C2, NUBPL, NUCB1, NUFIP2, OGDH, OPHN1, OSBPL9,
P3H4, PARD3B, PARP14, PARP4, PBRM1, PBX1, PCDH9, PCM1, PCNX2, PCYOX1, PDCD4, PDE4D, PDE8A, PDIA3, PDIA6, PDS5A, PERP, PHF14, PHLPP1, PHYKPL, PIAS1, PIGO, PKN1, PLA2G4A, PLCH1,
PLEC, PLEKHM2, POLR2A, PON3, PPM1G, PPM1H, PPP2R5C, PPP6R2, PPT1, PRDX1, PRG2, PRKCE, PRKCH, PRKCSH, PRPF38B, PRPF8, PRR14L, PRSS23, PSMA3, PSMD11, PTBP2, PTGES3, PTK2, PTPN14, PTPN9,
PTPRF, PTPRS, PUM2, QKI, RACK1, RALGAPB, RAP1GAP2, RAPGEF2, RAPH1, RASAL2, RASEF, RBBP6, RBFOX3, RBM6, REV3L, RHPN2, RMND5A, RNF145, RNF19A, RNF217, RNPS1, ROBO1, RORA, RPL13A, RPL15,
RPL19, RPL27A, RPL3, RPL5, RPL8, RPS16, RPS19, RPS21, RPS5, RPS6, RPS8, RPTOR, RUFY1, SAE1, SAMD8, SARAF, SCAF11, SCAP, SCARA5, SEC11A, SEC14L1, SEC24B, SEC31A, SEC62, SECISBP2L,
SENP6, SERINC5, SETBP1, SEZ6L2, SF3B1, SFPQ, SFTPA2, SGMS1, SH3D19, SKIL, SKP1, SLC11A2, SLC22A3, SLC23A1, SLC25A13, SLC25A16, SLC25A37, SLC38A1, SLC39A14, SLC4A7, SLC9A7, SLF2, SLFN5, SLTM, SMAD2,
SMC6, SMG6, SMG7, SND1, SNRNP200, SNRPD2, SNTB2, SOS2, SP3, SPINT2, SPPL2A, SPTBN1, SQSTM1, SREBF2, SRFBP1, SSH1, SSR2, STAG2, STAT3, STAT6, STIM1, STK38, STK4, STT3B, STYXL1,
SUGP2, SYAP1, SYNCRIP, SYNE2, SYNRG, SYT1, TALDO1, TANGO6, TBC1D16, TBC1D8, TDRD3, TENT2, TET2, TET3, TFCP2, TFPI, TGIF1, THADA, THSD4, TM4SF1, TM4SF20, TM9SF3, TMBIM6, TMCC1, TMED4,
TMEM117, TMEM164, TMEM87B, TMOD3, TNFRSF10B, TNRC6B, TOGARAM1, TPT1, TRIM33, TRIO, TRPC1, TRPM7, TSPAN14, TULP4, TXN2, TXNRD1, TYW1, UBE2D3, UBE2O, UCHL1, UEVLD, UNK, USP3, USP32, USP34,
USP4, USP7, VDAC2, VPS53, WASF2, WDR26, WWTR1, XIAP, XPNPEP3, YAP1, YIPF4, YWHAZ, YY1, ZBTB7A, ZC3H7B, ZCCHC7, ZFAND3, ZFP36L2, ZFR, ZNF207, ZNF33A, ZNF438, ZNF518A, ZNF609, ZZZ3
